Gene set: AC-92-HS43_1uM
Species: Homo sapiens
Database: Harmonizome dataset NIBR DRUG-seq U2OS MoA Box Gene Expression Profiles
Description: Dose=1uM, Colforsin, Adenylate Cyclase Activators targeting ADCY1, ADCY2, ADCY3, ADCY6, ADCY8, ADCYAP1, ADCY4 (Novartis, 47936)
Link: https://pubchem.ncbi.nlm.nih.gov/compound/47936
Set type: drug perturbation
Association: gene-drug perturbation associations by differential expression of gene following drug perturbation
Measurement: gene expression by RNA-seq

Increased expression (487):
MT1E, UPP1, NNMT, EIF1, INSL4, VGF, JUN, BEX2, ATF4, MT2A, AVPI1, SLC3A2, IL18, ID3, C11orf24, GADD45A, CD63, RAB32, DUSP12, SNRPD2, ATP5MC3, BLVRB, RPS18, TIMP1, NUPR1,
MYL12A, TMBIM6, SLC25A21, TXNL4B, YWHAB, TMEM205, DDIT4, CSRP1, CLIC1, CHAC1, PFN1, NR4A3, ZNF749, SLC1A5, EIF4EBP1, HNRNPF, CEBPB, SNAPC1, PSME2, BUD31, RHOB, PSMA7, KCNG1, NXT1, RPS7,
ERVK3-1, NANS, NQO1, DCBLD2, TFPT, DYNLL2, TRIB3, RPL18, TRIP6, ID1, RPL38, RPS3, COX6A1, NUDT5, SLC7A11, NOP16, MYC, RPL19, AIMP2, RSL24D1, PFDN2, CDPF1, CDKN3, CSNK2B, CIAO2B,
RNASE1, EBNA1BP2, CNPY2, NDUFC2, AAMDC, MPC2, AKR1B1, RPS15A, RPL36, MID1IP1, PDRG1, DNAJC12, RPS15, CYCS, TMSB10, RHOG, RPL26, AURKAIP1, CXCL8, ATG101, DHRS2, PKIG, NCAM1, RPS10, NUDC,
MAGEA12, EIF6, FOXD1, RPL7A, CORO7-PAM16, RPL37, PTPRN, MT1X, UBXN1, TXNL4A, DPM3, SSR4, MED10, SMOX, COX6B1, NEFL, HAX1, PSMB9, CNOT1, LSM10, UROD, GTF2A2, FGF21, PSMB3, TWNK,
XAGE1A, PYCR1, PSPH, AKR1A1, BLVRA, VIM, LAMTOR2, SCAND1, HSD17B10, SNU13, NME1, EMC8, UBL5, TSSC4, RND3, DDAH2, PHB2, RAB10, UBE2D2, FOXJ2, EIF3K, MYL12B, DMAC1, CUTA, PCK2,
MAP7D1, ENKD1, PQBP1, COMMD5, UQCRH, CISD1, LDHB, TGIF1, PRDX5, UBE2S, OBSL1, EMILIN2, PSME1, RPL31, TSTD1, TM4SF1, RPL41, MT1H, SOX4, BAD, TOMM5, CYSTM1, WWC1, LMO4, TSC22D4,
GLRX, PCNA, TUBA1C, SCO2, CEBPG, FANCE, GNG11, EMC6, PITHD1, C1orf122, MDH1, NDUFB9, LARP6, IL6, STMN4, CDC42EP1, LGALS1, SH3RF3, NOSIP, PELO, SLC25A38, BDNF, ARF6, FRG2C, TP53RK,
EXO5, MTHFD2, CCND2, EEF1AKMT4, POMP, TMEM147, RACK1, RPS5, BSG, RANBP1, TPT1, RPL13A, FAM241B, TOR1AIP2, UBE2QL1, DCUN1D5, SLC52A2, YKT6, PIH1D1, HEBP2, PSMD14, GSTP1, PTPRF, NR4A2, RPS2,
SAP30, TXNL1, PHC2, PYURF, MRPL40, PITX1, XAGE5, RPLP2, ZMAT5, SLC25A19, CCNI, TIMMDC1, PSMC2, EPAS1, NR2C2AP, PSMA5, PPP3CA, ITPRIP, UCK2, MRPL51, EGFLAM, RPS27, RNF216, MORF4L2, NDUFAF2,
HLA-B, COA6, SLC30A1, RPS26, ASS1, SLC6A8, MEPCE, TRAF4, ANTXR1, EMC4, CDC20, TMEM14B, ATP5IF1, KPNA2, COX4I1, ISG15, PIM3, C1orf54, CMC1, ALKBH2, TRAPPC4, FAM107B, SESN2, TRIM58, ZNF410,
CHLSN, CNIH4, HNRNPC, RPL35A, STK32C, FRMD6, MRPL41, FGFR1, GMNN, YME1L1, KIAA0408, ATP6V0B, MRPL13, RPLP1, MRPL16, FAM168B, PSMB2, VPS29, ARHGEF19, RPS4X, GRAMD1B, UBE2D3, NDUFV2, PLGRKT, CCDC51,
NDUFB6, NDUFA12, IP6K2, TMA7, ATP5F1D, ETV5, TMEM115, PSMG4, MAFG, B4GALT1, SYT4, TPX2, PDE6D, DYNLL1, PAFAH1B1, BCAT1, UBE2M, CCDC85B, BUB3, ELOC, CKLF, NMRK1, YTHDF2, DNAAF2, NOTCH2,
EXOSC4, TUBA3C, ATP6V1G1, POP7, BCAS4, CHTOP, MAGEA1, RPL35, AUP1, TIMM17A, JPT1, IL11, SRXN1, MRPL24, RPL4, FST, FJX1, SAP18, RPL37A, PHF23, PPOX, PIP5K1A, TSC22D3, CFAP58, FDPS,
TXNRD1, JOSD1, CIB1, NFATC2, NAA38, POLR1D, CDCA5, KDM7A, NDUFA3, GDF15, RBM42, MALSU1, CCNA2, OGA, RANGRF, NDUFB10, MAPK8IP1, FBXL15, SHC1, PDE10A, CENPX, MPZL1, DCP1A, ECI1, TOMM40,
CKLF-CMTM1, ATP5PD, PRKAR1A, SERP1, KRT34, OSER1, TMEM126A, EMC3, RAB5IF, YY1, SDC4, GOLM1, RPL29, TNNC1, WAC, LGALS3, RFC4, RPL7, COMMD3, HERC4, ZNF239, MAGED2, MRPS17, PTGFR, TCEA2,
RPS19, MFF, VKORC1L1, RABEPK, OCIAD2, PHLDA3, HINT2, PFDN6, DDX39A, CSTA, STUB1, PIGBOS1, GSTO1, HMG20B, RAB24, LBHD1, POLR3C, DDX56, FOSL2, HLA-E, SMIM3, VKORC1, MERTK, ZKSCAN5, PAGE2B,
RFPL4AL1, PPY, TMEM255B, TXN2, UTP3, ELOB, NAT16, NOL7, HTATIP2, HAGHL, BRD2, NR0B1, SSBP1, UFD1, IER2, RPL26L1, UBA52, UBE2T, PSMG3, BDH1, BAK1, PTTG1, ACKR1, TMEM225B, OSGEP,
NDUFB8, FKBP7, LIMCH1, RBCK1, GPANK1, TUBA3E, PTRH2, FZD7, TTC9C, PPM1E, PPP1R35, AOC2, ATP5MC1, OSBPL6, BAG1, R3HCC1L, RPL9, RPF2, NMU, SRGAP2, MED22, SELENOS, RFXANK, DPY30, NUP62,
METRN, WDR77, SH2B2, THYN1, TTC9B, NDUFC2-KCTD14, ASF1A, CRK, DAD1, ANXA10, ELP5, ARHGEF2

Decreased expression (566):
KRT75, TAGLN, ERG28, TPM1, SCD, SERPINE1, KRT17, PDLIM1, KRT8, SUMO2, PRDX1, HMGCS1, ANXA2, CXCL14, RRM2, EDN2, KLK6, CAVIN1, DBNL, C1orf198, TGM2, C19orf33, FDFT1, CPA4, SMIM29,
HDAC5, RBM3, HSPA1A, DEPP1, TK1, AKR7A2, VPS72, LOXL4, CENPM, GSTM4, AP1M2, TRAPPC1, CLTA, QPRT, PEF1, DHCR24, RTF2, DHCR7, CDK4, CALB2, LMBR1, SMARCB1, APOBEC3B, REXO2, S100A2,
FASN, KRT15, RHOA, LOC112694756, GADD45B, MAB21L4, C5orf46, TYMS, DPP3, COMMD4, SLC12A7, MMAB, XRCC6, KDELR3, DNAJB1, KRT18, GPC1, BIRC5, HSPB1, GSDMD, GINS2, C1orf53, MCM5, PHLDA2, UQCC2,
POLR1A, JPT2, MUSK, STEAP3, PCLAF, TMSB4X, BRD3OS, SCARA3, PTRHD1, MFAP2, MCM3, PTOV1, CAPN2, S100A10, LOXL1, VPS51, TMED9, TMEM106C, CALR, CD151, SARS2, UQCR10, SH3BGRL3, CNPY4, CLPTM1L,
TBCD, FDXR, TUBB6, KHDRBS1, TXNRD2, TNNT2, PMF1-BGLAP, TNNI3, DNMT1, FGF1, FADS2, PNKP, MICALL1, STMN1, DNAJA1, YWHAQ, THY1, SERPINH1, PCBP2, PSMB5, SLC25A1, SOAT2, ANXA8L1, RASSF7, CSDE1,
MMP2, IDH3G, UNC13D, PPP1R13L, RBP1, MAGED1, DDX3X, GAS6, GTPBP6, MED16, NES, MRPL30, RAB11FIP4, EZR, PKM, DYSF, DMAC2, EI24, SNRPA, TIMP3, SLPI, UCP2, PINK1, MYL2, PSMD2,
HSPA8, MED28, FIS1, ARPC1A, NDUFS2, TTF2, ENO1, ACTG1, CUL4A, LRIG1, INTS1, CCNE1, SPTB, NUDT16L1, RASA4B, TPI1, PHPT1, DDX41, BNIP3L, SF3A1, FOXS1, PCBD1, GNAI2, SFPQ, DHRS4,
RNF138, ADI1, IDH2, TGFB1I1, TNS3, GPX1, WDR18, ALOX5, FLII, NCAPH2, P4HA2, GLS2, PGM1, SEMA7A, LAMA5, PTGES2, CCT7, RAB3B, MARCKSL1, VASN, PGP, TMEM97, MPRIP, PCLO, BRK1,
GSN, CAPNS1, LRPAP1, MCM6, MRPS7, WNT11, SARDH, MCM7, ABCB9, PCYT2, RNASEH1, FUOM, YDJC, USP5, SREBF2, NDUFAF3, FAAP100, FAM50A, CAPRIN1, RNF187, VPS35L, CLDN4, MRGBP, VCP, FHL2,
MYL9, CORO1B, THOC6, PMPCA, MYH9, PDXK, TCF25, TINAGL1, RNF103-CHMP3, LHPP, WNT5B, ACTN1, CHTF18, TUBB, AP2A1, ARPC1B, RBFA, MVD, FUS, RELA, GPRC5A, SQSTM1, TAX1BP3, KRTAP2-3, PUF60,
MSMO1, TP53I3, EXOC3, ITGAE, AEBP1, SDR39U1, HACL2, AP1M1, UBC, UNG, CLNS1A, SF3B4, BOP1, HIGD2A, B3GALT6, BCAR1, FPGS, DCTN2, TMEM120A, TLN1, WFS1, DNAJC8, OGFOD3, EMC10, BIK,
HDGFL2, LRRN1, NUDT14, PLCD1, DDX54, TRPC4AP, PLEKHG3, SRSF9, PGK1, VPS39, TFDP1, CCND1, SNX12, CTSL, FN3KRP, SAFB, CSE1L, LRRC20, ZDHHC12, AHNAK2, SNX8, BAG6, PPIE, FSTL1, BAIAP2,
COL16A1, DNAJC5, PDIA6, MBOAT7, SEMA3B, STOML1, ST13, EHD1, YWHAE, MRPL23, TMEM98, MIMS2, WNT6, CDK2AP1, MELK, LMF2, MINDY4, ANXA7, ARPC4-TTLL3, COL1A1, RAB43, OLFML3, NUCKS1, RAB8A, CDKN2C,
TPGS2, ANXA6, POLD1, PPP1CA, PI4KA, ALPL, MOV10, SRSF2, CAP1, ARF5, CRELD2, CLIC3, UNKL, UBB, FAM120B, C1QTNF2, UBE2E3, EPS8L2, MTHFD1, DNAJB2, EEF1A2, HRNR, HSP90AB1, SPARC, STRA6,
PRAG1, CAV1, ILF3, MCM4, LCK, HAPLN3, PYCR3, EIF3B, MRPL49, NRM, KDM1A, CCL26, COG4, ZXDB, PFKL, CCS, PARVA, WDR1, THOP1, TAC4, SND1, CSTB, THG1L, DNLZ, COMMD7,
CACFD1, MTG1, CNN3, MRPS14, TACC3, GUCD1, SLC25A10, RGL2, RRP36, TOM1, PPP2R1A, COPZ1, RTN4R, JUP, CD70, ASF1B, S100A4, TLR4, KCNN4, SPG7, SSH3, TRIM28, NUDT15, SCX, COPG1,
CETN2, CDC42, SLC12A4, CCDC9B, RRP7A, COMMD9, CNPY3, NEK6, MICA, SYTL1, CALM2, SACK1H, SEM1, VAMP8, NIPSNAP1, SNRPA1, MVK, GALNS, PSORS1C1, ZNF207, IPO4, DDX24, IPO9, MRPS11, IRAK1,
METTL1, VOPP1, RARRES2, SDHAF2, GNPDA1, LAMTOR4, MAPK1, MED24, XRCC1, MRPS18B, INSIG1, DYNLRB1, GOT2, FKBP1A, CALU, POTEF, SRSF5, RCC1L, CUL7, SRP68, NCKIPSD, SFXN2, EDARADD, RAB34, C6orf15,
STK25, ALPP, ADIPOR2, TPST1, LAGE3, RBM14-RBM4, EIF4E2, PPM1M, AGO2, TCP11L1, RPS27L, ATOX1, PUSL1, PHF19, PDLIM4, NAGA, OLA1, CBY1, DENR, CBX5, SNX17, GPR146, FUCA2, SMPD1, LTBP3,
PLEK2, DHRS4L2, PEBP1, VDAC1, MYO1E, HAPLN1, APEX2, DHX40, PTP4A3, SUN3, VPS25, SDC3, PSMD13, MESD, GMPPB, CYB5R3, PCIF1, LPIN1, ATP6V0D1, MSTO1, ASXL1, KIF3C, TIMM13, GSTZ1, CCDC102A,
ABHD4, NOL12, MMP24, SNRNP70, LUC7L, TMED4, PEPD, SGCA, MSRB1, KCNMA1, DNAJB12, CTDSPL, ATP6V0C, WFDC3, S100A3, CAPZA1, NREP, SEPTIN8, MTA3, RAVER1, AMDHD2, CNN2, SPG21, MAP4K2, DRC8,
PARP1, MMP9, NDUFAF8, OSBPL10, ARFGAP3, PRPF8, AKAP8, UFC1, TTC38, DNAJC30, JMJD7-PLA2G4B, CTSH, LEMD2, FOXP1, TCF19, PDLIM2, CCDC62, NDN, PDK2, NPC2, KRT14, APBB1, NCALD, UBAP2L, CATSPER1,
RRP1B, LPCAT3, PMM1, KIF17, AIG1, HNRNPAB, HBP1, COTL1, TCF7L1, UNC45A, PTBP1, FEN1, FBXO9, SAP30BP, HR, ITGA3
